Organism: Homo sapiens
Source: Enrichr library LINCS L1000 Chem Pert
Set type: genes differentially expressed after treatment with a drug or compound
Resource: https://clue.io/

Up-regulated or higher (8):
MAGEA6, PODXL, CTSH, MAGEA3, GADD45A, CAPNS1, FOSL1, PLAT

Down-regulated or lower (26):
ACTA2, BGN, CAMP, CCN2, COL8A2, CP, DCN, DKK3, DUSP1, EDN1, FAS, FKBP11, FST, GJA1, IGL, IL1R2, INHBA, INSIG1, JAG1, KRT14, LTF, SLC25A13, SORBS2, TAGLN, TCF4,
TPM2

Set: LJP005 BT20 3H-nilotinib-3.33
